CPC010 MCF7 24H-BRD-K79491139-10.0
Homo sapiens, Enrichr library LINCS L1000 Chem Pert

Set type: genes differentially expressed after treatment with a drug or compound
Resource: https://clue.io/

Up-regulated or higher (31):
- ADAM20 (ADAM metallopeptidase domain 20)
- ADH5 (alcohol dehydrogenase 5 (class III), chi polypeptide)
- AKAP9 (A-kinase anchoring protein 9)
- ALDH3A2 (aldehyde dehydrogenase 3 family member A2)
- ALMS1 (ALMS1 centrosome and basal body associated protein)
- ARL2BP (ARF like GTPase 2 binding protein)
- ATXN1 (ataxin 1)
- B9D2 (B9 domain containing 2)
- BCAT2 (branched chain amino acid transaminase 2)
- CDHR1 (cadherin related family member 1)
- CEP43 (centrosomal protein 43)
- CEP85 (centrosomal protein 85)
- CRY2 (cryptochrome circadian regulator 2)
- CTRB2 (chymotrypsinogen B2)
- ERG (ETS transcription factor ERG)
- ERLIN1 (ER lipid raft associated 1)
- GH1 (growth hormone 1)
- GREM2 (gremlin 2, DAN family BMP antagonist)
- IGFBP1 (insulin like growth factor binding protein 1)
- IGFBP2 (insulin like growth factor binding protein 2)
- ITGA8 (integrin subunit alpha 8)
- KCNA2 (potassium voltage-gated channel subfamily A member 2)
- MELK (maternal embryonic leucine zipper kinase)
- NCAPD2 (non-SMC condensin I complex subunit D2)
- NRP1 (neuropilin 1)
- OR10J1 (olfactory receptor family 10 subfamily J member 1)
- PRDM10 (PR/SET domain 10)
- PRDM16 (PR/SET domain 16)
- SNCA (synuclein alpha)
- TRIM13 (tripartite motif containing 13)
- USP14 (ubiquitin specific peptidase 14)

Down-regulated or lower (39):
- UGDH (UDP-glucose 6-dehydrogenase)
- BBS4 (Bardet-Biedl syndrome 4)
- CCND2 (cyclin D2)
- LOC440434
- RAB31 (RAB31, member RAS oncogene family)
- CES3 (carboxylesterase 3)
- FXYD3 (FXYD domain containing ion transport regulator 3)
- CCHCR1 (coiled-coil alpha-helical rod protein 1)
- CDC16 (cell division cycle 16)
- KBTBD2 (kelch repeat and BTB domain containing 2)
- NALF2 (NALCN channel auxiliary factor 2)
- P4HA2 (prolyl 4-hydroxylase subunit alpha 2)
- ATG9A (autophagy related 9A)
- PPP1R14B (protein phosphatase 1 regulatory inhibitor subunit 14B)
- GATA4 (GATA binding protein 4)
- CREB3L1 (cAMP responsive element binding protein 3 like 1)
- ACTB (actin beta)
- IFT122 (intraflagellar transport 122)
- HNRNPH2 (heterogeneous nuclear ribonucleoprotein H2)
- STAT5B (signal transducer and activator of transcription 5B)
- CAPZA2 (capping actin protein of muscle Z-line subunit alpha 2)
- IFNA2 (interferon alpha 2)
- CMKLR1 (chemerin chemokine-like receptor 1)
- AMD1 (adenosylmethionine decarboxylase 1)
- CDC40 (cell division cycle 40)
- ARID4B (AT-rich interaction domain 4B)
- WASHC3 (WASH complex subunit 3)
- AASS (aminoadipate-semialdehyde synthase)
- DEGS1 (delta 4-desaturase, sphingolipid 1)
- PHKA1 (phosphorylase kinase regulatory subunit alpha 1)
- OPLAH (5-oxoprolinase, ATP-hydrolysing)
- DUSP7 (dual specificity phosphatase 7)
- TSPAN3 (tetraspanin 3)
- STK39 (serine/threonine kinase 39)
- HAB1
- CHAC1 (ChaC glutathione specific gamma-glutamylcyclotransferase 1)
- ASXL2 (ASXL transcriptional regulator 2)
- DNAI2 (dynein axonemal intermediate chain 2)
- ATP8B4 (ATPase phospholipid transporting 8B4 (putative))
